Organism: Homo sapiens
Source: Harmonizome dataset Carcinogenome Chemical Perturbation Carcinogenicity Signatures
Set type: small molecule perturbation
Association: gene-small molecule perturbation associations by differential expression of gene following small molecule perturbation
Measurement: gene expression by L1000 assay

Increased expression (116):
IKBKE, SLC1A4, C2CD2, KDM5D, CDCA4, SLC25A14, CASP2, SYNE2, POLE2, HLA-DRA, TGFBR2, DDX3Y, CCL2, EIF1AY, ABL1, MTA2, USP9Y, NSDHL, PRR7, ACAA1, HBA1, HYOU1, RBBP5, DENND1C, CGRRF1,
CNRIP1, MDM4, NFKBIE, ARF6, FAM193B, THRAP3, CA5A, CETN2, MS4A1, PTPN14, CRNN, ACKR5, UTY, GOLGA8F, PRPF39, GINS4, CD5L, RBMX2, PSMD10, AGK, ORC6, DOCK5, DDN, DCHS2, STAB2,
SH2B2, GPR19, PRR15L, NRIP3, TJP1, NCK1, GDF2, COMMD8, ANGPTL7, GJB4, NETO2, OGFOD1, KRT13, ALAS1, SNCAIP, EMP1, LTBP1, BAHCC1, CRHBP, TMEM164, TAS2R4, MYOZ1, PPP1R1A, GYPC, ZNF669,
LHX6, MCCC2, ZNF652, PDE2A, SMG1, RAMP3, SFT2D2, HLA-DRB1, FGF17, TCAP, SPINK5, CEP85, CCNT1, ZFY, YTHDF1, CHST10, CLEC1A, KRT38, CD48, HGH1, HDAC2, MAP3K1, MYOM2, WDR73, CCL14,
TRMT2B, ASB7, SLC25A40, HYDIN, PKIG, HSBP1, SEC22A, SLC45A2, IFNA13, PXMP4, CWF19L1, DND1, CACNG1, ITGA9, FDX1, TACO1

Decreased expression (68):
DIPK1A PCNA TCTA LOC124905557 PRKX NRIP1 RPS5 CHST11 KDM5C DDRGK1 SMC1A IFRD2 GAB2 TMEM230 IMPDH2 FBXO21 USP9X CDS2 NSFL1C PER3 TGM4 CXCL3 NCOA6 PUDP SNRPB
ALG11 VPS51 KRT14 RBCK1 CPZ PANK2 ABTB2 PSD3 ZRSR2 TMEM135 ESF1 PCID2 SULT1A2 TMEM258 AHCYL1 IDH3B COL16A1 MAVS TRIM44 DLGAP3 APIP NXF3 GTPBP6 CLNS1A MYO5A
POGLUT2 OFD1 F7 IRS2 KIZ SNX5 DDX46 CACNB2 KDM6A PPP1R14B LYPD1 DPF2 ITGA2B ZCCHC24 NOP56 ZBED2 ZPR1 PDE1A

Gene list: CRCGN015_MCF10A.TP53.M_24H:O18
5-nitroacenaphthene 10.93 um perturbation at 24 h in MCF10A.TP53.M (Carcinogenome)
